Organism: Mus musculus
Source: Enrichr library HDSigDB Mouse 2021
Set type: gene signatures collected for Huntington's disease research
Resource: https://www.hdinhd.org/

Genes (604):
C1qa Map1b Shld2 Sel1l Chrm3 Nrxn1 Klhdc4 Evi5 Efna1 Prpf4 Glyr1 Angptl4 Grhpr Peg3 Slc39a14 Bcl2l1 Ryr1 Rin2 Psd3 Utp6 Psmb8 Dpysl3 Pcsk6 Cartpt Tmem259
Lamb2 Mbnl1 Edil3 Ptpn4 Limk2 Fnbp1 Sirpa Rpl18 Phlda1 Vamp3 Mbp Spring1 Cyba Cacna2d1 Tef Nme3 Kcnc1 Grin1 Sqor Rsrc1 Gpc4 Kcnab2 Psmd13 Hnrnpul2 Rpl24
Ptp4a2 Cd2bp2 Ranbp2 Pom121 Arih2 S100a8 Dgcr8 Cd53 Socs3 Usp10 Ube2h AW551984 Tymp Slc8a1 Armh3 Ncf2 Gask1b Apc Cd47 Hcls1 Flrt3 Sox5 Ctsc Mef2a Map7
Ndufb7 Ccl2 Prpf40a Sla Slc27a3 Plcb1 Ppp1r12b Snx27 Eif3a Cggbp1 St8sia3 Gabra2 Sc5d Abca1 Clip4 C3 Cep350 Rap2b Ubl3 Twf1 Rabl6 Zfp36l2 Stx16 Aldh3a2 Fzd5
Bbx Ank3 Ranbp3 Pik3r1 Apba1 Calm1 Nans Cebpb Ptbp1 Smco4 Nisch Jade1 Zdhhc14 Syt17 Appbp2 Eif4b Cdc42bpa Spin1 Map1s Atp2b1 Akt3 Cert1 Kras Kctd2 Enc1
Hey1 C2cd2l Tcf7l2 Arl6ip4 Crim1 Gpr17 Cp Itgb2l Spag9 Csf3 Poldip3 Csnk1a1 Ier3 Cdc7 Flrt2 Ptpra Rab11b Mtus1 Idh3a Gnb1 Mtmr3 Glg1 Tcp11l1 Abcg2 Tox4
Wasl Tank Sptssa Atp2b3 Siva1 Sik3 Tnpo2 Hmgb1 Ptpro Rin3 Agap1 Rpl35rt Wwc1 Tiparp Irf1 Fzd8 Ufl1 Scamp1 Dyrk1a Prune2 Med16 Nat10 Etv1 Slc16a7 Tagln2
Ltbp3 Atg12 Arih1 Larp4b Ehbp1 Tdg Aplnr Scarb2 Zeb1 Rps11 Tmod2 Top1 Wipi2 Ttc3 Map9 Calb2 Gdf10 Slc25a36 Mef2c Snap29 Aip Smg7 Ckap4 Mettl5 Tlk1
Plekhb2 Fscn1 Tecpr2 Cdc27 Fau Wfs1 Taf4 Nr2e1 Nop56 Bnip3l Runx1 Wnk1 Kdm6a Arpc1b Cflar Hip1 Mt3 Tgfb2 Sds Ttll7 Slc7a8 Grm5 Mgp Lyst Rps19
Fstl1 Tnpo1 Wls Kat2b Mat2a Fxr1 Hgf Zfyve9 Zfr Agpat3 Rtel1 Cdv3 Cbx7 Cdh7 Dync1li2 Adgrf5 Arhgef2 C4b Rps17 Golga2 Gas7 Med24 Nfix Tnk2 Rnf41
Mobp Zbtb7a Trim23 Tcaf1 Ccnd3 Tmx4 Grik2 Rab2a Mapk8ip1 Rybp Macrod1 Epb41l3 Nampt Scrt1 Arhgap1 Dcp2 Ap1s2 Sema4c Cxcl3 Rbm5 Il6 Gdf1 Pnma2 Map3k5 Syncrip
Mapk8ip3 Epha4 Map4 Tuft1 Marchf3 Ndp Eef1d Plp1 Tab2 Bard1 Snapc3 Itgb4 Ramp1 Clcn3 Dicer1 Jun Cd93 Sort1 Pbx1 Tnip2 Rabep1 Dcx Vps4a Secisbp2l Chp1
Rabgap1l Glipr1 Brd8 Tm4sf1 C1qb Pecam1 Stau1 Srrm1 Itpk1 Hamp2 Prkd3 Ptpn11 Fabp3 Prdm2 Ccdc88a Eif1ax Ip6k2 Ankrd11 Rapgef5 Cct6a Vps51 Pdlim1 Itch Prkacb Sympk
Pdgfc Plin2 Ddx23 Asph Pfkfb3 Cacnb4 Ap3d1 Arid1a Slc16a6 Rps21 Paf1 Uso1 Spryd7 Nfil3 Erbb2 Hp1bp3 Sorbs1 Cpd Atp2b2 Fam53c Cndp2 Rras2 Hsdl2 Ilf3 Cdc5lrt1
Grk2 Sh3glb1 Prkcz Oxtr Kcnd3 Ythdf1 Anapc5 Cers1 Fzd7 Brcc3 Urb1 Hecw1 Ptprd Ssr1 Stc1 Mast2 Serinc3 Echs1 Pmvk Rbfox2 Cadm4 Tomm20 Nop53 Wdr18 Pdpn
Bglap2 Prpf31 Cd34 Polr2j Rbm15 Gch1 Rab14 Pias2 Sfn Osbpl8 Fbxo21 Nfyc Sf3b1 Gabra1 Creb1 Gadd45b Tfam Rab36 Megf9 Acly Ybx3 Rnf13 Rae1 Prkci Rock2
Fnbp1l Icam1 Smad1 Zfp36 Ndufs6 Stom Fbxo9 B4galt6 Tnfrsf1b Lypla1 Nf1 Spon1 Zic1 Ash1l Dyrk2 Prr36 Sema6a Wwp1 Cep170 Oxr1 Pex5l Fcgr2b Klhl24 Lpar1 Lpp
St7 Ube3b Cdkn1a Atp1b1 Gatad1 Chd4 Rpl7a Ids Ubxn4 Atp13a3 Edf1 Kif5b Rplp0 Pim1 Cul5 Txnl4b Arfgef1 Pdp1 Aprt Yy1 Gprc5b Tmpo Cep104 Sdf2l1 Mapk8
Spats2 Kbtbd11 Bclaf1 Gpr137 Dtna Inpp4a Klhdc10 Taf1d Nmi Ilrun Epha2 Ipcef1 Ppp1r12a Inpp4b Sptb Gria3 Kif5a Traf3ip2 Trmt112 Elob Ago3 Nol11 Tmem106b Mapre2 Kcna1
Cacnb1 Epb41l2 Tubb6 Hck Esrrg Atxn1 Rad21 Fpr1 Rap2a Sfswap Rps28 Hipk1 Nr1d2 Sele Ptprf Fbxw11 S100a13 Pdlim4 Sowahc Kcnj10 Srsf10 Csde1 Scn2b Erlin1 Pkn2
Upf1 Cd14 Pkd1 Mthfd2 Gsk3b Nfe2l1 Scn8a Tgif1 Plscr1 Btg1 Arid5a Ntrk2 Nosip Xpo7 Ncs1 Mios Tyrobp Tmed9 Pdia4 Alox5 Vamp1 Ackr3 Slc24a2 Slc12a6 Cadm3
Dlg2 Ccnd2 Cry2 Csrnp3 Nrip1 Gabrb3 Slc2a5 Kcnma1 Nek1 Tpst1 Adm Shc1 Rhbdf2 Emx2 Cd163 Tap1 Tmem132a Gna13 Bcl2 Chsy1 Adnp2 Snap25 Gnal Atg2a Tspo
Cyp2u1 Naa15 Gnao1 Ncoa3 Gabra3 Tnfrsf10b Abhd2 Alox5ap Lpl Ppm1a Usp1 Rbm25 Nefh Insig1 Afg2b Sptan1 Rpl27 Gon4l Ly96 Tspan31 Cetn3 Nfat5 Armcx6 Met Tmed2
Fez2 F13a1 Rala Gss Cdr1 Tlr2 Camsap2 Trim66 Rplp2-ps1 Kif3a Vcam1 Trim2 Tpr Banp Rnf115 Trak2 Uty Cmtm6 Ncam1 Hilpda Ube2l3 Cnot2 Tmf1 Sos1 Zdhhc17
Kif5c Aldh4a1 Arhgap35 Zbtb38

Set: HD Grade 3 Markers In Human Frontal Lobe BA4 (HG-U133A) GSE3790
Study: GSE3790
